Gene set: Hepatic Compounds Predicted Lifespan-Extending GSE131868 4
Species: Mus musculus
Database: Enrichr library RNAseq Automatic GEO Signatures Mouse
Study: GSE131868
Set type: genes differentially expressed between conditions of a GEO RNA-seq study

Up-regulated or higher (250):
Slc2a9, Slc17a2, Cntd1, Dnase1l3, Serpinf1, Snx22, Pde3b, Chpt1, Aldh7a1, Egfl7, Hspb6, Hebp1, C4bp, Adtrp, Itm2b, Dpy19l3, Oaf, Kcnn2, Rnf13, Klf2, Galnt4, B3gnt8, Gjb2, Slc2a5, Cacna1d,
Ca8, Ugt2b36, Kmo, Pex7, Ivd, Gorasp1, Zfand6, Ugt2b5, Azin1, Nlrp6, Wdr6, Tesk2, Dmgdh, Tcp11l1, Gne, Abcg2, Onecut2, Hlf, Gucd1, Slco1b2, Acot12, Klf15, Dpm3, Anapc5, Cybb,
Acat3, Supt6, Glyctk, Fam13a, Per3, Rac2, Sel1l, Col27a1, Etnk2, Ccpg1, Rgn, Lrrc3, Otc, Camk2n1, Klhdc7a, Mgll, Aldh1a1, Nkiras1, Mafb, Slc1a2, Ferry3, Dpys, Abat, Tomm40l, Abhd18,
Rab8a, Baat, Amacr, Prkd3, Ugt1a7c, Aass, Fgfr2, Rapgef4, Sdr9c7, Akr1c19, MARC2, Nat8f2, C2cd2l, Ebpl, Pdzd9, Cpn2, Stbd1, Klhl17, Whamm, Mia3, Ift46, Slco1a1, Pofut1, Hmgcs2, Adgrf5,
Upb1, Kng1, Tmem9, Dpyd, Lias, Cxcl12, Wdr18, Cfap54, Serpina6, Acaa1b, Nrep, Bbox1, Grn, Celf2, Gm14586, Cyp3a25, Hectd3, Plscr3, Cbx4, Ces1g, Ugp2, Hal, Aldh4a1, Glt8d1, Hjv,
Slc27a2, Ugt2b35, Acadsb, Tmem175, Tmem131l, Bdh1, Mcm10, Ccdc80, Eef2k, Ecd, Mme, Atp11c, Echdc3, Ybey, Adh4, Tmem198b, Faah, C1rb, Ugt3a2, Dlec1, Fbxl2, Nme7, Bpgm, Inhbe, Hjurp,
Ephx2, Ggh, Anxa9, Il1rap, Gnpnat1, Timd2, Hsd3b5, Sult2a8, Slc22a30, Hsd17b4, Acat1, Vwce, Ugt2a3, Smarca2, Cyp3a11, Sardh, Glud1, Gphr, Akt2, Dvl2, Gramd1c, Hsd3b3, Klkb1, Pbld2, Acox1,
Slc33a1, Atosa, Ubr3, Slc2a2, 1700037C18Rik, Mat1a, Dock8, Aldh2, Acsm5, Slc16a12, Nudt7, Pcsk6, Hopx, Itpr2, Glul, Pah, Dgat2, Tmem260, Trip4, Lpin1, Blm, Polr3h, Dpp4, Cyp2c29, Cdip1,
Mgst3, Gpsm2, C1rl, Stradb, Dera, Agmo, Slco2b1, Ccdc152, Ctso, Gulo, Tmem255a, Sphk2, Tmem220, Rmdn2, Mup5, Fbxo8, Enpep, Upp2, Ciapin1, Mtln, 1600014C10Rik, Fgf2, Shmt1, Gnal, Tdo2,
Bhmt2, Slc7a2, Dhtkd1, Elmod2, Abca3, Cebpa, Maf, Cog8, Slc38a4, Gm18635, Ulk2, Pccb, Akr1c6, Pbx1, Retsat, N4bp2, Srebf1, Mtarc1, Abca1, Cyp4v3, Slc7a10, Rarres1, Syn3, Cyb5a, Dusp12

Down-regulated or lower (250):
Lrrc59, Timm10, Nup88, Golt1b, Rpl28-ps1, Cxcl1, Rras2, Actg1, Txnrd1, Yap1, Ipo7, Tbrg1, Eed, Klf6, Nras, Fam76a, Bcl2l1, Nop56, Sumo2, Jag1, Rpl27-ps3, Tuba1c, 9130401M01Rik, Gm8355, Nop14,
Rnps1, Nabp1, Tubb2a, S100a10, Ptp4a1, Crip2, Spp1, Mthfd1l, Pfdn4, Krt18, Nip7, Chrnb1, Gar1, Sat1, Hmga1, Anxa2, RP24-560O24.2, Prrg4, Abracl, Arl2bp, Odc1, Eaf1, Coro1c, Psmc5, Ppia,
Jcad, Txn1, Nid1, Rad18, Hnrnpab, Rap1b, Coq10b, Psmb5, Plscr1, Bcl2l14, Snrpa1, Prkcd, Tfrc, Srm, Fosl1, Zcchc10, Hipk3, Rpl30, Rps4x, Btg3, Snrpe, Slpi, Tomm20, Nop58, Cuta,
Rrm2, Capns1, Tmem128, Kat7, Ptbp1, Iqgap1, Rps3a1, Lims1, Tpm3, Mbd1, Hspb1, Ago2, Trp53inp1, Rpl23a, Llph, Edem3, Map2k1, Tubb6, Ppm1g, Dynll1, Dr1, Rpl32, Atp6v0b, Pinx1, Slc10a6,
Ywhah, Rps13, Ccdc124, Tmem65, Rwdd1, Cfl1, Cited2, Rtn4, Mcl1, Cdk2ap1, Gng5, Cast, Fdx1, Fth1, Morf4l2, Ybx3, Fmnl2, Rpl31-ps8, Praf2, Mphosph10, Rabggtb, Sprr1a, Fkbp1a, Snx3, Nipal1,
Pgam1, Dhx15, Pkm, Dnajc2, Pgd, Cnbd2, Aldoa, Sdad1, Cstb, Aprt, Akirin2, Pabpn1, Otud1, Hmga2, Vbp1, Tes, Sema3e, Rpl18, Vapa, Tnfrsf12a, Zwint, Ftl1, Irx5, Uck2, Upf1,
Anxa5, Cd63, Baz1a, Slc39a6, Cnot9, Eno1b, Krt8, Fam162a, Npm1, Rps13-ps1, Clic4, Rps5, Dusp6, Ndfip1, Pgk1, Ccdc71l, Abt1, Plp2, Ccdc50, Rps6-ps4, Ddx20, Jpt1, Gm28437, Eno1, Eif4a1,
Tm4sf4, Gmfb, Cystm1, Clic1, Fbxo11, Rps12l1, Tmem68, Rab11fip5, Trmt10c, Slc7a11, Psmd11, Hnrnpf, Gm10275, Cep85, Sowahc, Aebp2, Sugt1, Anp32b, Ctsz, Kdelr2, Rps2, Elovl7, Ccdc86, Gsr, Ptpn11,
Rpl26, Tpm4, Pea15a, Mif, Hspa8, Anxa3, Rbm25, Efhd2, Fam220a, Rps18, Rpl13, Defb1, Gm14414, Erdr1x, Ppp1r14b, Bms1, Rps27a, Eif3m, Pfas, Hprt1, Spire1, Tjp2, Fam107b, Jun, Esd,
Zfp948, Prdx5, Ktn1, Gm16867, Hcfc1, Pofut2, Atp6v0e, Pcna, Prkcsh, Tsr1, Pcbp1, Mup18, Rap2b, Bap1, Tgif1, Sox4, Tuba1b, Tubb5, Smim3, Psmb7, Plaur, Rpl24, Ywhag, Calm2, Hint1
